Organism: Homo sapiens
Source: Harmonizome dataset LINCS L1000 CMAP Chemical Perturbation Consensus Signatures
Set type: small molecule perturbation
Association: gene-small molecule associations by differential expression of gene following small molecule perturbation
Measurement: gene expression by L1000 assay

Increased expression (196):
PUS7L C9orf40 FUBP3 PHACTR2 SHQ1 APOBEC3B FYB1 TRDMT1 SBNO1 ACAP1 MRPL35 CHST11 TIMM8A CNN3 SACS RNASEH2B ARHGAP12 GLOD4 TMEM38B KLF12 CD177 DRC9 ABCB7 SYCP2 GTF3C4
DLEU1 CARD9 MAK16 ARMCX4 PFKFB2 FABP5 KRT24 DHRS7B ADGRL4 FZD7 TGFB2 CD2AP CDC7 OTUD7B CA14 CASD1 QTMAN FOXE1 ABL1 GPD1L FAM114A2 PPAT GLUD1 EIF2B1 KPNA4
CDKL1 ENTR1 PDE8B MORF4L2 NSUN6 GPR65 NRAP AGO3 S100A7 ERAP1 LINC00939 STAC UBR2 APIP PDSS1 P3H2 TOR1AIP1 ERCC6L MOCS2 PDE5A RARRES1 GIT2 VCAM1 C1QA ENSA
HMGA2 RAG2 TMEM147-AS1 TAF1B SH2B3 GCNT2 CNGA1 TXLNG CLCN4 PARK7 PHLPP2 RSU1 C1orf54 IQGAP2 MTHFR ANKRD27 C11orf71 GLIPR1 CD1E GPN3 ABCA1 PSME4 KDM3B KLF9 RNF5
FASTKD1 UST SOCS5 HSD3B2 PLA2G3 SDHAF3 HES1 STEAP1B GFRA2 FAM234B PRPF18 CYP2A13 SLC9A2 SRSF3 CCDC88C KCTD3 IL1RAPL1 SMC6 DIMT1 KIAA0586 TAAR3P GOT2 ADAMDEC1 PTP4A1 PURA
GUCA2B MRPL49 SNHG14 PSRC1 IKZF5 USPL1 BLM DMXL2 CDC27 SLITRK5 MIS18A EPHX2 ATP4B BCCIP MAP7D3 DENND1B ARB2A SEPHS1 SYTL2 KAT2B SNX16 IGSF1 CD1B GLS MRPL2
PDK4 SMCO4 SCN7A TTC13 LY6G5C SRRD CBFB DSCC1 PARP8 DUOX1 MGAT4A GLMN CAAP1 ISG15 ONECUT2 ZNF257 RPL23AP7 TRMT9B SIKE1 PGC ACSS3 SMC5 LCP1 CDO1 PPARGC1A
NR5A2 HMGN5 NCF4 MINAR1 YME1L1 NKX3-2 AP3S1 SLC22A4 NRAS ATXN7L3B CA7 MLX KRT12 THBD UBP1 DXO SNX3 PLAAT2 HLA-DRA MAP3K1 MTPAP

Decreased expression (214):
HSP90B2P, CBR1, ITGB5, SPTBN2, STK25, RASSF7, LIG1, LRPAP1, FARP2, NUP62, KIF3B, PRKD2, TJP3, FBXW12, STX1A, CLDN3, PGR, PDYN, RAE1, FMR1, MSLN, ZNF611, EMX2, PLXNB1, MMP14,
IL20RA, CHODL, LAMP5, DAPP1, H2BC12, TINAGL1, PRSS21, BHLHE41, SCNN1A, SLC35H1, SMARCD2, WT1-AS, RPL19, SOX4, PLEKHG3, TRAPPC6A, HOXB6, HAUS2, KIAA0040, TSEN34, IER5, ZNF701, KLK6, KLK8, RAB17,
PADI3, UNC119, DUSP4, BLCAP, PTGIR, PAQR4, ETS2, BCL9, ATXN1, CUEDC1, KLK10, NUP210, KCNMB3, PODNL1, PHLDA3, ASRGL1, SLC30A1, COL17A1, LAMTOR2, SCD5, SPTLC2, ZNF816, INF2, SEMA3C, CBLC,
CD200, SYN1, TMEM40, LRRC8E, RUNDC3A, FKBP2, ABHD11, PRPF31, GDF10, PKP3, E4F1, CD70, RAD9A, ST18, TNK2, PHF20, LIMS3, PLLP, PELI1, HOXB5, PLXNA2, HDAC11, DOHH, CLEC11A, PTK2B,
TBC1D8, ARL4D, HMGCL, PICK1, TFAP2A, SLC6A20, ZNF160, APOL1, SLC26A6, ZNF721, TMCC1, SLC12A9, NCOA6, NFRKB, GSTT1, CP, RBM5, ZNF419, TFCP2, PRPF19, SFTPC, GDF15, NDUFA10, NTSR2, RNF43,
XRCC1, DENND3, KMT2A, BSN, TAOK1, RNF185, ARHGEF5, CELSR2, KIAA0319, SPATA2, AHNAK2, SCN3B, SCRIB, LY6E, DIP2A, ZNF212, MUC16, RBM10, FBXW7, HNRNPF, ZNF135, ZNF835, AREL1, ZNF264, RUFY2,
LAMA5, OR2S2, MYRF, IGF1, NPIPB3, GORASP2, APOL2, ESR1, THBS2, CPSF1, CEP170B, PLCG1, PPP1R16B, ZNF3, NT5E, PALM, LGALS14, RGCC, ELF3, MFSD11, KLK11, ERAP2, ARHGDIG, CSNK1G1, HTR2A,
PSMD1, GOLGA2, MAP3K9, HDLBP, ZNF787, SYT13, SEC62, AP5Z1, IRS1, SSH3, PRR36, CALHM2, KIF5A, RAB40B, KCNK15, CYTH3, NCR2, PLCB1, RPS25, ZSCAN16, SCAND2P, SLC9A8, CARHSP1, SFTPA2, ASF1B,
ALPK1, TMPRSS4, ATP8B1, UNC93B1, WNT2, PTGS2, COL1A1, GTPBP3, BAZ2B, TIMM17B, LAMC2, RPS27, PATJ, STK17A

Gene set: BRD-K45516283
